Organism: Homo sapiens
Source: Enrichr library RummaGEO DrugPerturbations 2025
Set type: genes differentially expressed after treatment with a drug or compound
Resource: https://rummageo.com/

Up-regulated or higher (1376):
KIF14, ORC6, ARHGEF18, DDX1, RAB5C, BLTP2, TOX4, RBM6, TUBB2A, EXOC7, ELL, ADGRB3, ITSN1, TTPAL, SND1, SLC31A1, CFAP126, SLC5A6, DNAJC13, EI24, MDH1, TFDP2, CCT6A, LMNA, RBM22,
MFN2, PILRB, ZNF626, NDUFB4, LHX6, TTC29, HNRNPUL1, UPF2, APLP2, KLHL11, NXT2, NFATC2IP, VPS18, ZNF441, PLEKHH2, ZNF207, SMG5, ABHD17A, CHI3L1, VMA22, ZNF599, TEX19, ARK2N, RAB1B, RFPL4AL1,
YKT6, MTCH1, MAN2B2, B4GALT7, DCAF13, GINS4, PLEKHB2, RAP1GAP2, SACK1D, WDR37, PRSS53, SNAP23, PRR22, ZNF81, ZNF433, GPAM, KLHL12, GATD3, CHRNA5, SLC25A14, GRHL1, FHIP1B, PEBP1, GLCE, OPA3,
LACTB, RETREG2, POU2F1, MKI67, PWP2, GLI4, AGL, LAMP1, SERPINI1, ABCB6, RRP1B, PRDX1, AHNAK2, ADARB1, ZGLP1, ATOSA, DYNC1LI2, SPOCK3, TEDC1, CEP104, EPHA7, GFM1, SGCZ, OAT, DDX42,
ABAT, TAF1C, SRSF2, EIF4G1, HIF1AN, ARHGAP26, H2AC11, RNASEL, GDE1, COL1A1, CDK11A, TP53INP2, MRPL1, IBA57, SRSF7, SLC12A6, SCPEP1, DMXL2, MPZ, DPP3, LINS1, MRM1, RSU1, CDK12, RIMOC1,
PPARGC1B, ZNF350, ABCF3, ATG4A, CYLD, PROC, COX6B1, TIMM50, GPATCH11, SDF2, ZNF761, UBAC1, BCAS1, PADI3, ZNF778, STK38, SRBD1, MARS2, CTSD, RMC1, CA2, CCNB2, GRWD1, RABIF, ASXL2,
DYNLL2, EHD4, DDIAS, ECE1, NUDT15, ASB16, ENG, FAF2, ZFP41, RBBP6, CCAR1, DNAJC8, SMC6, POLR3A, ARMCX5, ACP2, OGA, EFR3A, SHQ1, NAGPA, ACAA1, ARHGAP11A, DOLK, TMEM25, PYHIN1,
CD9, CNTRL, PHRF1, MTMR1, SLC35E2B, MFSD12, PCDHA10, FRMD8, KLHL24, COX17, TBC1D20, HAUS3, LGALS8, WASHC2A, RBM15, KIF5A, GK, MTERF4, SLC20A2, XAB2, DCAF8, RNF20, CC2D1B, STK36, NARS1,
ALAS1, SPRING1, DHFR2, RANBP6, KPNA2, LHFPL5, PLEC, ADISSP, ZNF225, ZNF93, ABCC10, WDR12, YWHAG, ZFC3H1, TALDO1, DHODH, MRPL41, STRIT1, MTM1, URB2, PINK1, ZNF66, PIKFYVE, MTFR2, ZNF493,
MKS1, NSDHL, MARF1, ZNF24, KRT80, HSPE1, DDX27, NUDT16, FCHSD1, SLC8B1, UBE2D4, RECQL5, ZNF91, MAPKBP1, CARD9, SLC9A7, BSDC1, LTB4R2, NDUFB6, CDH26, AAMP, CRISPLD2, SPANXD, CLSPN, ZNG1A,
DUSP22, TELO2, HAPLN3, VCP, SLC35C1, ARHGAP18, TMBIM1, GPD1L, UTP3, DUS3L, ZNF320, CHMP1B, DNAJB1, PMP22, ARGLU1, DMXL1, CDKN2B, CENPU, MOCS2, CCDC159, SPATA13, UBE2G2, NCAPD3, MPHOSPH6, RBM5,
DOHH, ZNF470, BPGM, CDKL4, ZDHHC3, ZNF212, HARS1, TCTA, CEP15, IPO9, PRDM15, ACTR5, PIAS3, SLX4, ZNF540, EXOC1, TRIP12, PLIN4, ANKRD34A, SNRPD2, TMEM177, SP8, SLC35F6, ANLN, ZWINT,
PAICS, GNL3L, SNRNP200, EGFL7, PEX11B, ZNF780A, RAI2, CTR9, ZNF429, XPO4, LPAR2, UPF1, MTNAP1, STAG3, ZNF77, WDR77, POLR2C, MARCHF2, PSMD8, GLE1, MROH1, IRF9, TRNT1, ACBD7, CSTF2T,
INIP, TOR1B, SLC25A23, WRAP73, NDOR1, DNAJC19, RMDN2, TCTN3, TRMT2B, SORBS1, MYORG, TRIM41, LMOD1, USB1, CCDC78, NMT2, ZNF347, HMG20B, GRIN3B, PMPCA, MBD1, CDC6, POLR1G, AP5Z1, PDCL3,
TRAM2, ZBTB48, SLC60A2, LENEP, CAPZB, GTF2F1, PTTG1IP, NAPSA, SAAL1, ABCA7, BCAN, VDAC1, ZNF780B, KLHDC4, TPGS2, GIGYF2, SNX2, SIRAL1, ZNF813, C20orf204, TRIM37, BAIAP3, ZNF512, MAP2K6, VMAC,
HMOX2, PEG10, CASP8, ADAM11, PCYOX1, ZNF625, POLG2, CCNF, SKIC2, SFXN2, NDUFA8, SRSF5, POLGARF, NUDT16L1, EGLN2, RBM19, HYCC1, BRMS1L, HNRNPH2, POLR2E, ATP5MC3, PIK3R4, SNF8, DBI, MACROH2A1,
HEXD, RNMT, AAMDC, ZNF518A, RCC1L, SDHB, GINS2, PYDC1, MRS2, NAA40, ERAP2, GMIP, OR52I2, WBP1L, MRPL18, EBLN2, PTGES2, SPRTN, ABTB1, ZNF331, TRAF6, HEMK1, BCL2L11, TNIP2, SLC25A39,
PNN, SHKBP1, SERPINB9, HEMK2, OTUB1, KHDC1, RETREG3, WDR88, NELFCD, ZNF234, ZBTB9, PNPLA2, TSPYL4, GPR174, ATP6V1C1, FBXL6, DCAF15, ENTR1, EIF4EBP2, RNF38, WASHC2C, SOX4, DIS3, TAOK3, UTP15,
GLDC, CSTF3, COQ7, ZNF611, TYK2, VPS16, ANKRD13A, HSBP1, KAT2A, GEN1, CITED4, MYOZ1, KCTD7, HSPA4, SLC9A1, TWNK, CORO6, ELOC, POLR2A, GMEB1, ZNF793, EFR3B, CCDC47, PLBD2, S100A13,
YJEFN3, PIGQ, ENPP5, TTK, CLPB, INO80E, MST1R, MYO5A, ZFYVE19, BRCA2, MKNK1, QSOX2, URB1, IQGAP1, FTSJ3, MTOR, FAM229A, TUBG1, ADAT2, ACADSB, CTNS, ATAD3B, SIRT7, CRY2, BOD1L1,
CHCHD7, FAM32A, CCNB1, GORASP1, TRAPPC2L, ADI1, ZHX3, FAM13B, MEN1, FAM222A, ACD, ZNF480, TSPAN17, MRPS23, FARP2, MDN1, STARD8, TFCP2L1, ZNF83, POLA2, CPPED1, INCENP, GCC1, BAIAP2, RBM14-RBM4,
DROSHA, EIF1AD, DMAC2, PHB1, PIGN, HAUS1, TRIM6-TRIM34, FA2H, ENOX2, SLC38A7, DDI2, MARCKSL1, BLCAP, SRSF6, MAP2K3, SLC35A2, FBXL18, AKT1S1, SEMA3G, CILP2, ZNF25, PER3, CTRB2, ZFYVE16, PRPF38A,
GNA11, IKBKG, IGHMBP2, ACTR1A, AMDHD2, LEO1, ERCC5, DHX37, DLX4, MTBP, NAALAD2, HDAC1, DHX57, HECTD3, TAF11, LIN9, SLC2A8, DDHD2, NDUFAF7, KCNN4, LTO1, GAK, LUZP1, CATSPER4, TNIK,
AKT2, SPNS1, DMAP1, MAGEB6, VAMP3, ATAD2, REX1BD, MAP1LC3B2, HAUS7, EFHD2, OSBPL11, GRIPAP1, SYNM, CD59, IL10RB, USP49, PSMD6, DCTN5, H2AC6, RAB33B, SNRNP48, UBAP2, FAM217B, SEC23IP, ZNF701,
HSPA1B, FAM174C, MPV17L2, TEX15, TEX14, SLC38A12, AK1, GYS1, RRAGC, SLC35B2, ZKSCAN3, RBP7, LAMTOR1, GIPC1, MAEA, SPG7, FOXH1, KCNIP4, BHMT, KLHL7, MAGED4, HCFC1, ZNF552, MED28, ENTPD1,
DHX29, MIGA2, EDIL3, IRF7, FAM168A, SLC5A3, TAS1R3, ZNF507, SLC67A1, FAM193B, TRIP13, MCM10, CCDC69, MPP2, KIF20A, ERC2, RNASEH2C, IL18BP, CADPS, CIAO3, JRK, MICALL2, HSD17B10, CENPP, PGM2,
SLC25A34, ARHGEF12, ACTL8, HGH1, FCHO1, NXF1, ZMYND19, CHMP1A, DYNLL1, PCTP, MAVS, SLC12A3, HSPD1, SLC7A6OS, CENPW, TPCN2, CSTF2, PRKDC, ATG9A, EXOSC7, SMYD5, PCYT1A, RPS6KA4, CC2D2A, SAR1B,
ATF7IP, MORC3, PRRT3, XRCC5, COPRS, THY1, VPS13A, TXNL4A, AKAP13, OSTF1, WDCP, ERCC6, CPTP, AAGAB, PCF11, MAPRE2, YY2, PSMA4, GPATCH1, CTTN, SORD, FAM111B, USP39, DHFR, MOGAT1,
GFUS, MRPL30, ATG16L1, YWHAB, ZNF696, TRMT6, HERC1, PNKD, NATD1, MPPE1, STK4, EIF4E2, UTP20, DPH2, FREM1, TCOF1, POLR2B, PPID, GM2A, CCDC137, CASP9, STOM, TMUB2, TMEM192, NADK,
ECT2, NCEH1, NPC1, HSDL1, RAPGEFL1, PBXIP1, NOP56, FBH1, PSMB2, SEC16A, CYB561A3, LPCAT2, LUC7L3, SLC39A6, THAP8, DUSP18, CCNE1, TLE5, DNAJC9, RABEP2, COL4A5, NFASC, MAT2A, GLYCTK, SELENOW,
UBIAD1, TUBB4B, NRG4, TMEM201, TMEM86A, PXMP4, POLK, MLANA, TGOLN2, C9orf78, RPUSD1, LSG1, ARFGAP2, FECH, GCA, TENT5B, CELSR3, TMPRSS15, PDE4DIP, MTHFR, ACTL6A, UBE4B, HDGFL2, ARFGEF2, BPTF,
DDX46, CRLF1, DUSP3, MYH14, MCM4, SAMHD1, HNRNPM, TECPR1, JUP, JRKL, CNDP2, CPSF7, PFKFB2, MYT1, RSAD1, MCCC2, PGAP3, MPZL2, STX7, BUB1, ATP6V0D1, CTDP1, GPATCH4, STIP1, SH2B1,
PEX19, CCDC22, SPATA31H1, ISOC1, MED29, SHCBP1, RANBP10, NFYA, EIF5B, ILF3, UAP1L1, C6orf89, CASC3, CDK11B, GGA3, WDR7, DNAJA1, MXD1, PPFIA1, SPTBN4, AP4B1, SH3BGRL3, APEH, TARS3, PEAK1,
FAH, TMEM74, DCPS, ARHGEF16, RTEL1, PCSK5, SF3A3, HS6ST1, WDR91, IGFLR1, NSFL1C, RGPD1, DPYSL4, EFTUD2, CENPF, ATP6V1H, FZD5, DCAF7, GOSR2, PRR23D2, RRP9, CDH9, MPC1, ENGASE, OR51M1,
INTS8, TPRG1L, ARMC5, CLPTM1, DDX19A, MTMR4, TEX261, SMPD1, HEXIM1, ICMT, MFN1, LAMP2, PLCG2, CCDC24, COLQ, SGTA, PCDHGC3, ANAPC2, TSC1, CGB1, SETD6, LAP3, BUB1B, NHEJ1, CORO1B,
PRUNE2, NCOA3, SIGLEC8, PHAF1, NHP2, TTC14, ALS2, DBNL, TIMM23, MICAL2, KIDINS220, ARPC1A, IDO2, SS18, PEX16, PEPD, CTSA, IGIP, DNAJC5, PDHB, SPACA6, TMEM50B, SETD4, RBL2, DNAJC11,
VPS72, TRIM68, ALG1, CCT8, ROCK1, TMEFF2, VWA5A, PACRGL, HELZ2, INTS1, RBM8A, ATP5MK, ZCCHC10, ZNF682, FKBP5, TTC31, PCDHA3, H2BC21, STIL, RPL26L1, UNC13B, ARMC6, YIPF1, USPL1, PDPK1,
RTF1, RNPC3, WDR55, PHKG2, HAUS8, VAC14, HSPA8, PPM1B, LRRIQ3, EHHADH, CTSZ, NOP16, CASTOR2, ZNF621, SEPTIN4, C1orf216, PAF1, DELE1, TRIM52, CDCA8, LACC1, KCTD21, ZNF226, SFT2D2, GATD1,
ZNF563, LAS1L, ZC3H13, NUP188, TUB, PIP4K2C, MAGI1, SIN3B, PBLD, ILRUN, MRPL16, SLC4A11, EFCAB14, KIF4A, ZNF43, HSD17B4, GIGYF1, GPRASP1, CDK20, DGKZ, NDUFB3, TCP1, PIGG, PUS3, C2orf68,
NSF, CACTIN, TXNIP, LMTK2, ACAD8, TRAPPC8, QTRT2, KIF3A, USP20, GPX3, SAMD9, KLHL21, HDAC8, TGM1, SNRNP70, CDKL5, SLC49A3, NCLN, DOK3, UTP25, SLC27A1, PITRM1, HNRNPAB, PHF20L1, KCNC3,
PTPN1, CAP1, TRADD, NOMO1, SNX11, PDP2, DDB1, SNX8, MAP3K3, SPAG5, CHST12, PIGW, RAI1, GCLC, SUPT4H1, HSPH1, COLGALT1, GMNN, RER1, H4C15, EPG5, ERGIC1, RBM3, VAT1, TUBB4A,
MRPS22, PON2, SLC36A1, CADM1, EPB41L2, RSRP1, MON1B, FXN, ERVK3-1, D2HGDH, OGDHL, RRBP1, CFAP44, GNL2, MAPK8, MRPS25, REXO1, WASHC5, CCDC186, RBBP5, MTCH2, INPP5F, VCPIP1, NEU3, ZNF726,
RHPN1, PIP5K1C, IDH3B, LTB4R, ITPR1, MMADHC, NLRP2B, ATMIN, ZNF671, ERMN, WDR4, WDR1, PSME3IP1, CCDC97, TPM3, PBX1, FKTN, MFSD1, ZNF700, SCGB1D1, BTN3A1, DEF8, TUBB, CFAP298, ACACB,
SLC26A6, TPRN, LSM11, UBE2Q1, ANKRD27, ECD, ZNF816, HDAC11, VMA21, EIF4G2, RAB22A, ZBTB43, UBE4A, BRD8, ZIK1, SLF2, C3orf70, DHX38, LY6G5B, EFNB2, IPO13, H2BC26, NABP1, NUDT19, GLYR1,
LYSMD4, IGFALS, ZNF808, ERCC4, GABRQ, ZNF283, ZNF707, ERCC6L, SLC29A3, GGA2, CYB5A, STXBP2, CTNNB1, FGD6, STAMBP, SLC25A4, ACO1, ZNF557, GTF3C5, FBXL2, PRDM2, BSN, ORMDL3, TRIM62, ZNF525,
ACOT7, CDK7, SMU1, PRMT7, DCAF1, PSMD1, NCAPG2, GTF3C1, TTC1, HEXA, SLC25A44, DHX8, MIS18A, DGCR8, CASP2, EIF4A3, TSLIG3A, ZNF276, PRRT2, CYBC1, GEMIN5, ARL6IP1, PDK2, CDH15, MCM6,
IPPK, KNOP1, FUS, SLC12A9, TMEM9B, HCCS, HSP90AB1, LRIG1, PLEKHM1, ZNF730, MAP1LC3A, COA7, IFIT1, C1orf74, ZNF112, TRIM56, PDHX, PDPR, SYNJ1, SOD1, FKBP8, TTF2, EPM2AIP1, MXD4, RBM4B,
UNKL, MRFAP1L1, GHDC, NOL6, NOL8, ADH5, ENTPD7, IRGQ, GOLGA1, TCHP, SLC39A11, ZNF717, ZNF836, BMP2K, MCOLN1, DGKQ, TRO, TAF8, KIF23, ADGRB1, WNK4, DNMT1, TRA2B, PNO1, RABL6,
PAK4, PAG1, BMS1, ATXN7L2, NADSYN1, ZNF397, TIMM8A, MBD4, CSDE1, HAP1, SIGIRR, ABCF2, CLSTN1, HAAO, RNASEH1, FBXO3, ARRDC1, CTPS1, NT5DC2, ADGRA1, CDAN1, SERPINB10, SMPD3, CNNM4, FIMP1,
EXOC8, FAM111A, OSBPL7, PSME3, KANSL1L, ANAPC15, UBFD1, ATP6V1A, CTNNBIP1, GANC, DNMT3B, MARCHF8, STK11IP, LRRC57, U2SURP, UMPS, NOAZFP, STAT1, PCGF3, STEEP1, USF3, COA5, ZNF213, CLTC, NUDT5,
IDH1, GCDH, TPSB2, BCCIP, CHTF18, TPMT, ZNF275, CTSV, WWP2, GALNT10, LIPC, IFIH1, IVD, VARS1, APIP, NOC2L, ATG2A, PABIR2, PLA2G2D, PSMD11, ZNF333, ZNF573, TOP2A, ZNF85, ZNF774,
TMEM80, ZNF28, ARHGAP45, CDH8, WIPI2, BORCS8, PLPPR2, NHERF1, SLIT2, CEP162, ZNF45, TUBGCP4, TEX2, JUN, WFS1, ZNF888, ECHS1, H2AC19, EZH1, GNAL, BEX2, SLC45A4, TM2D2, COMMD9, GGH,
FANCD2, EARS2, ZNF765, PM20D1, POMT1, NACC1, ASPM, RAB7A, RELCH, SNAPC4, SPOUT1, GTF3C6, SLC22A10, FAAP24, PARK7, GRN, TSSK3, ZMAT2, C21orf58, CMTR1, C19orf25, TMEM184C, WDR81, RUMY4, PCYT2,
KBTBD8, FAN1, HLA-C, HSPA2, PREPL, CLCN7, CLEC16A, TRAPPC10, WDR11, TAF5, COL4A6, CHORDC1, TRAPPC14, PSMD2, CDC23, PNMA8B, KLHL36, PUDP, DAG1, KIAA1614, TMEM185B, ANKIB1, ZGRF1, CBR1, WNK2,
HTATSF1, CYB5R5, EMC3, TTF1, MTMR14, METTL13, GNS, TRIM25, SKI, PIK3R1, BCLAF1, STAT2, TAOK2, TRIM66, MARCHF4, ZSCAN9, LRPAP1, SFT2D1, WIZ, MDC1, SLC26A2, LONP2, UBR3, TNRC6A, DHRS11,
FKBP15

Down-regulated or lower (375):
NEFM, FNDC3B, CREB3L2, MANF, TLNRD1, BNIP3L, NACA, IFNLR1, SOX11, LONRF1, NEK9, TMEM116, TLCD3A, LONRF3, TSTD1, MDP1, LARP6, SYNE3, JAM2, FOXG1, CCAR2, L3MBTL3, NCOA3, SFRP1, PDGFA,
AKNA, MOXD1, UNC119B, INTS10, CEP112, PDIA5, ZEB2, NHSL1, TRIM16, LGALS12, EXTL3, FOXA1, SAMD1, DLX1, ADM, PPP1R12C, GTF2IRD1, UBE2QL1, TNFRSF10A, NTN1, TMEM18, SEL1L, MARS1, RAPGEF3, IRX3,
SLFN11, WSCD1, OTX2, SALL2, EGFR, COPS3, XPOT, ASAP2, TMEM132E, PLOD2, PDIA4, GOLPH3, P4HA1, NBDY, SMOX, MACO1, ALDH1L2, RUNX1T1, ATF4, ZNF853, TNFRSF1A, ST6GALNAC6, NIBAN1, IRF2BP2, RIPPLY2,
NT5M, NDNF, PCBP1, SHMT2, PLAT, SLC35D2, APOBEC3C, KCTD15, RABEP1, MACROH2A2, HOXA5, SZRD1, XBP1, CLU, GPBP1L1, MFHAS1, PYGL, EIF4EBP1, FAM184A, TTC19, ALG12, SORCS1, RORA, ASNS, RNASE12,
YWHAE, PHF23, DDIT3, SOX12, TRPS1, FAM167A, LEF1, HNRNPA1, TJP2, TSC22D3, SPATA18, AK4, BMP2, PNMA2, MARK3, LAMTOR2, ING1, MUSK, PARP8, CRHR1, ZNF354C, MOAP1, GFI1, CERS2, RPL26,
BTG3, CCNI, GALP, ZCCHC12, RAB34, EGLN3, CERK, BMP7, RPS4X, UBTF, UBAC2, ZBTB8A, RAMP2, SEC24D, BACH2, ARHGEF2, CD99, TBC1D15, C11orf96, DOCK5, MAP2K1, CHST3, TVP23C-CDRT4, SH2D4A, PDPK1,
CXCR4, TRIB3, KLF10, NFKBIA, NXPH4, STX8, ID3, EIF3L, TSHZ3, COX7A2, RPLP0, SLC43A1, GABARAPL1, SACK1G, YBX3, TTC28, WARS1, DACT1, MPRIP, UBE2G1, TSPO, ZNF286A, SOCS2, CREB5, GSTP1,
NAT8, WDR76, PTPN9, GGPS1, ARAP2, RPL36AL, GPR161, PCM1, GALK2, PBX2, BRI3BP, TRAF3, HHIP, VGLL4, SNX9, DYNLT2B, RPL5, PITPNA, SOX7, MED31, ZEB1, SIPA1L1, DUSP4, ASPNAT, CBX6,
CECR2, EIF4A1, TBL2, MYB, UBE2R2, PTPN21, HMGN2, PITPNB, KLF13, SARS1, FAM216A, KCNJ8, ALKBH5, HNRNPLL, CALCB, FKBP10, CRELD2, HOXB9, HEY1, SUMF2, SLC38A1, ATXN10, DRAM2, VIM, SDC3,
PCK2, PHGDH, RBBP7, KMT5A, TOX3, FAM13C, PDE10A, NDRG1, MCAM, DPH5, RANGRF, RGS16, EPHA2, CFAP73, TMSB4X, CCND2, CRTAP, CD55, DCLK2, LTAP1, GID4, TES, RPSA2, ZFX, TMED10,
ARFGEF3, TNKS, UPP1, SESN2, HYOU1, COLEC12, PGM1, LINGO1, FERMT2, DNAH17, PPP1R15A, EPN2, OCLN, CD44, TRIB1, UNC5D, TDP1, KCTD8, GRB10, KNTC1, TMEM45A, FYN, FYB1, SLC25A6, FAM221A,
PXDC1, ZNF410, ASS1, SULT1A1, CEBPG, ZNF747, MIS12, EDEM1, PPP2R2A, INPP4B, ULK2, AFF2, ARMCX2, NEFL, RHBDL3, MANEAL, GPRC5A, DDR2, CARS2, SACK1H, ANKRD6, CHMP7, ZNF395, SRR, GNAZ,
SLC6A9, ARHGEF40, ZNF596, SLC1A4, EIF2S3, RPL36A, LOX, IQCB1, HSP90B1, UBQLN4, COX10, CERS1, ID1, JMJD1C, ATP2A2, SIX1, HSPA5, CCDC18, FOSL2, COL2A1, DPYSL2, LRRC8D, CNRIP1, HHAT, SYNGR1,
GKAP1, PLEKHO1, SETD7, YARS1, IL20RA, TIMP3, CD276, LPAR1, HRK, B3GAT1, RND3, FDFT1, CRTAC1, TUSC1, MEF2A, FOS, NUCB2, GADD45A, SH3PXD2A, RPS8, TCEA2, GPR27, HERPUD1, HOXC11, GLIS3,
ZNF503, SLC39A14, B4GAT1, HOXA10, RPL4, P3H3, PLEKHG1, POGLUT3, TRIM9, FBXL19, CSPG5, CDH19, HID1, SIRPA, TMEM106C, SNTB1, TSPAN2, PAFAH1B1, C2orf72, SSR2, VTA1, AKT3, UNC13A, XPO7, POLR1A

Set: GSE158834 11 V 13 PALMITIC ACID HUMAN
Study: GSE158834
